Gene list: CRCGN012_HEPG2_24H:E09
Species: Homo sapiens
Database: Harmonizome dataset Carcinogenome Chemical Perturbation Carcinogenicity Signatures
Description: kynurenic-acid 5.29 um perturbation at 24 h in HEPG2 (Carcinogenome)
Set type: small molecule perturbation
Association: gene-small molecule perturbation associations by differential expression of gene following small molecule perturbation
Measurement: gene expression by L1000 assay

Increased expression (18):
ADRB2 BACE2 ABCC5 P4HTM CISD1 RPL39L CSK GARRE1 RAB21 FAM20B KCNK1 CRTAP GPER1 PTGS2 ADH5 EZH2 ETS1 TRAK2

Decreased expression (21):
YTHDF1, PECR, HSD17B11, ARID5B, ST6GALNAC2, LDHD, WASHC4, IARS2, CNDP2, PDLIM1, VDAC1, GNAS, FBXL12, NGRN, FCHO1, NRIP1, BDH1, EGF, COG2, ABCF1, KIT
